CPC006 HT29 24H-BRD-K56343971-10.0
Homo sapiens, Enrichr library LINCS L1000 Chem Pert

Set type: genes differentially expressed after treatment with a drug or compound
Resource: https://clue.io/

Up-regulated or higher (163):
ABHD2, ABI2, ACO2, ACTL7A, ADGRG1, ADH5, ADIPOR2, ADSL, AGER, AKR1C2, ALDH1L1, ALDH4A1, ALDH9A1, ALDOA, ANGPT2, ANK1, AP2B1, APMAP, APOBEC3A, APOBEC3B, APOF, ARG1, ARID4B, ASCL1, ASPH,
ASPN, ATP6V0E1, BAIAP3, BIN3, BLOC1S1, BMAL1, BRD3OS, CACNA1D, CALCRL, CALD1, CALU, CAPN10, CAPN9, CASP6, CAV2, CBLL1, CCDC25, CCHCR1, CCL25, CCNA2, CCND2, CD4, CDC5L, CDH6, CDH8,
CEP76, CFLAR, CGA, CHD5, CLEC1B, CLEC4A, CLN5, CNDP2, COPS8, CRH, CRKL, CRYZ, CTRB2, CTSZ, CWH43, CYP1A2, CYP2E1, DCAF11, DDB2, DENND5B, DNMT3L, DRD1, DST, DSTNP2, DTL,
DTX2, DUSP22, DYNC1LI2, EBP, EI24, EIF3A, EPOR, EPRS1, ETV2, FAM182B, FERMT2, FUBP1, FZD9, GATA1, GFI1, GNAO1, GNL3L, GRIN1, GTF2H3, H1-10, H2AX, H3C3, HCCS, HERC5, HESX1,
HIGD1B, HIGD2A, HK1, HS2ST1, HUS1, IFT122, IGF1R, INF2, ING1, INPP5D, ITGA2, ITGA2B, ITPKA, ITSN1, KCND2, KCNN4, KLKB1, L1CAM, LINS1, LMO4, LONP2, LRCH1, MAP3K11, MARCKS, MEAK7,
MPC2, NEU2, NHLRC2, NPAS2, NR2F6, NR4A3, NRG1, NSUN5, NSUN5P1, NUBP2, OR10J1, OR1D2, PGAM1, PKP3, PPP2R5D, PROM1, PRX, PTK2B, RANBP9, RASGRP2, RTN3, SKIC2, SPAG7, TADA3, TAF1A,
TAX1BP1, TBC1D1, TBXA2R, TCP11L1, TCTA, TG, TM4SF1, TNFAIP8, TRIM13, TTC23, WSB1, ZWILCH, ZWINT

Down-regulated or lower (223):
ABCA5, ABHD2, ABLIM1, ACSBG1, ACTB, ADAM5, ADCY1, ADRB2, AIF1, AIP, ALAD, ALOX12, ALOX12B, AMACR, AMH, ANK3, ANKHD1, ANKLE2, ANKRA2, ANKRD36BP2, ANXA11, ANXA3, ANXA5, APOC2, APP,
ARF1, ARHGAP25, ARHGAP26, ARIH2, ARL1, ARPC2, ARSB, ASB1, ASGR1, ASNS, ASXL1, ATG2B, ATG4B, ATP2B1, ATP2C1, ATP4A, ATP5F1C, ATP5MJ, ATP6V1D, AURKA, BACH1, BCL6, BCLAF1, BHLHE40, BMP1,
BMP15, BPI, BRF1, BUB1B, C7, CA4, CACNB1, CALML4, CARMIL1, CCL5, CCN2, CCPG1, CD47, CDC40, CDK2, CDKL5, CDV3, CENPC, CES3, CHD7, CHD9, CHI3L1, CHMP6, CHRNA4, CLPTM1,
CNIH1, CNTRL, COBLL1, COL4A6, COL5A1, COX5B, CPNE6, CPOX, CR2, CSNK1A1, CSRNP2, CSRP2, CTBS, CTTN, CYLD, CYP2D6, DAXX, DBN1, DCAKD, DDIT4, DDR1, DEGS1, DEPDC5, DHRS9, DNAL4,
DOC2B, DOT1L, DPP6, DR1, DRAM1, DSCC1, DTNB, DUSP3, DYRK1A, ECHDC1, EDDM3B, EED, EFHC1, EGFL6, EGFR, EHMT1, EIF4E2, EIF4EBP1, ELF5, EML3, EPHA4, EPO, EPS8L2, ESRRA, ETV4,
EXOSC2, EXOSC4, FAM149B1, FAM153A, FAM215A, FBXO9, FERMT2, FGF18, FGFR2, FKBP4, FOLH1, FOXO1, FPGT, FRAT2, FUBP1, FXYD3, GABPB1, GABRA4, GABRG2, GAD1, GART, GBP1, GFI1B, GFRA2, GGTLC2,
GIP, GLP2R, GMIP, GNAS, GNB3, GNPDA1, GOLGA7, GORASP2, GPX7, GRAMD1B, GSK3A, GTF2A1, GTPBP4, GTSE1, GUCY1A2, H2AC6, H2AC8, H2BC5, H2BC9, HCN2, HDAC6, HMGCS1, HPX, HROB, IFNA2,
IKBKE, IL1B, INTS15, JMJD6, KHDC4, KIF14, KLHL21, LAGE3, LINC00652, LPGAT1, LSR, MRM2, MRPL19, MSH6, MYL9, NCK2, NGRN, NIPSNAP1, NOS3, NPC1, NUP133, OR7C1, PIP4K2B, PRKACA, PRKCD,
PSME2, RBM6, RFX5, RPN1, SACK1E, SH3BP5, SINHCAF, SLC2A6, SLC37A4, SMNDC1, SPDL1, STAT5B, TENT4A, TFDP1, TGFBR2, TIMM17B, TNIP1, UBE3B, URI1, VPS72, YRDC, ZC2HC1C, ZNF862
